Rathke Cleft-Like Cysts Arise GSE149019 1
Mus musculus, Enrichr library RNAseq Automatic GEO Signatures Mouse

Study: GSE149019
Set type: genes differentially expressed between conditions of a GEO RNA-seq study

Up-regulated or higher (250):
1700001O22Rik, 1700003E16Rik, 1700012B09Rik, 1700024G13Rik, 1810010H24Rik, 2610028H24Rik, 6820408C15Rik, Acox2, Acss1, Adam28, Adh1, Adh7, Agr2, AI661453, Ak7, Ak9, Akap14, Aldh1a7, Alox12, Ankrd66, Anxa1, Anxa8, Aqp4, Armc3, Ascl3,
Atp2c2, Atp6v0a4, Atp7b, Barhl1, BC048546, BC051019, Bmx, Bpifa1, Calcoco2, Cblc, Cbr2, Ccdc121, Ccdc146, Ccdc150, Ccdc180, Ccdc40, Ccdc78, Ccdc87, Ccna1, Ccno, Cdc20b, Cdhr3, Cdhr4, Ces1b, Cfap161,
Cfap206, Cfap299, Cfap45, Cfap52, Cfap57, Cfap65, Cfap95, Chad, Cimap1b, Cimap3, Cimip5, Clic6, Coch, Col7a1, Crocc2, Cryaa, Cyp2a5, Cyp2f2, Cyp2t4, Cyp2w1, Dcdc2a, Dcxr, Ddo, Deup1, Dlx6,
Dmkn, Dnaaf1, Dnaaf6, Dnah10, Dnah12, Dnah3, Dnah5, Dnah6, Dnai2, Dnai3, Dnali1, Drc11, Drc12, Drc2, Drc3, Drc5, Drc7, Dsc2, Dsc3, Dsp, Duox1, Dynlrb2, Dynlt4, Ehf, Erbb3,
Erich2, Fam216b, Fam47e, Fam81b, Foxa1, Foxg1, Foxi1, Foxj1, Foxn4, Gabrp, Galnt6, Gas2l2, Gm11992, Gm12695, Gm20661, Gstm1, Gsto1, Hoatz, Hp, Hydin, Il18r1, Isl1, Isl2, Itprid1, Kcnrg,
Klhdc7a, Krt13, Krt15, Krt19, Krt4, Krt5, Krt6a, Krt7, Krt8, Lamb3, Lcn2, Ldlrad1, Lgals3, Lgi2, Liat1, Lrrc23, Lrrc26, Lrrc46, Lrrc71, Lrrc74b, Ltf, Ly6d, Lypd2, Lyz2, Mapk15,
Mcidas, Mgst1, Mlf1, Morn5, Msln, Mslnl, Muc1, Muc13, Muc16, Muc20, Muc4, Muc5b, Myb, Myh14, Myo5c, Net1, Nfe2l3, Nhlrc4, Nlrp10, Nme9, Noxa1, Nupr1, Nwd2, Odad2, Pdlim1,
Pdyn, Pglyrp1, Pigr, Plekhs1, Plet1, Pou2f3, Ppp1r14c, Ppp1r1b, Pramel3e, Prdx6, Prr18, Prss28, Reg3g, Rp1, RP24-160I20.1, Runx1, S100a14, S100a6, Sack1e, Saxo4, Scnn1a, Sec14l3, Sectm1b, Serpina9, Serpinb1b,
Serpinb5, Sfn, Sftpd, Slc10a5, Slc16a12, Slc39a4, Slc44a2, Slc5a7, Slc5a8, Slc5a9, Slco4c1, Sntn, Spag17, Spata18, Spef1, Spef1l, Spmip3, Sprr1a, St6galnac2, Styxl1, Tacstd2, Tbata, Tekt4, Tfap2c, Tle1,
Tmem212, Tmem232, Tmprss11b, Tmprss13, Tmprss4, Tnnt2, Tns4, Trim29, Trp63, Tsnaxip1, Tspan8, Ttc16, Ttc21a, Ttc29, Ttc6, Ttll6, Tyrp1, Uox, Upk3bl, Vstm2b, Vtcn1, Vwa3a, Wfdc13, Wfdc18, Wnt7b

Down-regulated or lower (250):
Aacs, Aars1, Aarsd1, Acbd3, Ace2, Acta2, Adgrb3, Adgrl1, Adprhl1, Adtrp, AI593442, Aldh1a3, Ankib1, Aplp1, Apoc3, Ar, Armc1, Bnc1, Atp1b2, Atp6v0a2, B3galt1, B4galt1, Bag2, Baz1b, BC030499,
Brms1l, Btaf1, C2cd2l, Cacng3, Camk2n1, Cartpt, Cbln1, Ccdc92, Cdc42ep2, Cdr2l, Cdv3, Cdyl2, Cga, Chga, Chgb, Chrna4, Chrna6, Chrnb2, Chrnb3, Cilp, Cldn12, Clec2l, Cltb, Cmc2, Cngb1,
Cntn2, Cntnap5a, Col24a1, Copb2, Crmp1, Crtac1, Cxcl14, Derl1, Dio2, Dnmt3a, Dpp10, Dpy19l1, Dusp4, Ecel1, Edil3, Eif4e3, Elapor2, Elmod1, Emb, Hlf, Erfe, Espnl, Faap100, Fam20c, Fam222a,
Fam78b, Fam81a, Fam98a, Fat4, Fem1a, Fndc3c1, Foxl2, Gata2, Gbp3, Gbp7, Gfod1, Gfra3, Glipr2, Gm28036, Gna11, Gnaz, Gnb5, Gnrhr, Golim4, Gpat4, Gpd2, Gper1, Gpr139, Gpr153, Grid1,
Grxcr2, Gtf3c1, Ngb, Gucy1a1, H2-Q7, Hacd3, Hdgfl3, Heatr5b, Hoxc4, Ifih1, Ints15, Ipo9, Kank1, Kcnd2, Kcng1, Kcng4, Kcnk3, Kcnk9, Kctd8, Keap1, Klhl30, Kmo, Kpnb1, Lamc3, Lrfn5,
Lrp8, Lrpap1, Lrrc10b, Lrrc42, Lrrc8c, Lrrtm3, Maneal, Map3k10, Mapk6, Mapk8ip1, Mapk8ip2, Mapre1, Marchf11, Mef2c, Mia3, Mon2, Msx1, Mtnr1a, Myl9, Naip5, Nat14, Nat8f6, Nat8f7, Nefm, Nell1,
Neurod1, Nfasc, Nfic, Nova1, Nr0b1, Nr5a1, Nrsn1, Nsd2, Nuak1, Ogfr, Opa3, Or2t45, Paqr9, Pax7, Pcdh1, Pcolce2, Pcsk6, Pde3b, Pde4dip, Phf19, Phf21b, Pitpnm1, Plekha3, Plekhg4, Plekho1,
Plvap, Plxdc1, Pnma8a, Pomt2, Pou3f4, Ppa1, Ppp1r12a, Ptx3, Pura, Rab27b, Ralgapb, Rap1gap2, Rcn1, Relt, Ret, Rflnb, Rhbdl3, Ric8b, Rnf11, Rtp2, Scg2, Sec13, Serpina3g, Sfmbt1, Sgcz,
Shisa9, Sipa1l2, Slc1a2, Slc38a12, Slc7a14, Slc8a2, Slco1a4, Slfn5, Slit1, Smchd1, Smim45, Snx19, Sorl1, Sp100, Spock1, Spock3, Sstr3, Stard8, Svop, Synpo2, Syt7, Taf9b, Tapbp, Tcf20, Thrb,
Tigar, Timeless, Tmem184b, Tmem214, Tmem65, Tor3a, Trak2, Trib2, Trim35, Trpc5, Tshb, Tspan2, Tspyl4, Ttc13, Ttll7, Ube3c, Uck2, Umodl1, Ush2a, Vdr, Vegfd, Vstm2l, Wfdc2, Wsb2, Ywhag
